Set: CMAP-PRISM-1B-NR
Species: Homo sapiens
Database: Harmonizome dataset LINCS L1000 CMAP Chemical Perturbation Consensus Signatures
Set type: small molecule perturbation
Association: gene-small molecule associations by differential expression of gene following small molecule perturbation
Measurement: gene expression by L1000 assay

Increased expression (4):
CASP10 HS2ST1 AMOT NFKB2

Decreased expression (4):
- MAP7 (microtubule associated protein 7)
- TLR4 (toll like receptor 4)
- FIS1 (fission, mitochondrial 1)
- CLIC4 (CLIC family member 4)
